Organism: Homo sapiens
Source: Enrichr library LINCS L1000 Chem Pert Consensus Sigs
Set type: genes differentially expressed after treatment with a drug or compound
Resource: https://maayanlab.cloud/sigcom-lincs/#/Download

Up-regulated or higher (244):
ABCG2 ACKR3 ADAM17 ADD3 ADGRF5 AHNAK ALDH3A2 ANGPT2 ANK2 AOC1 AQP3 ARHGAP32 ARHGDIB ARHGEF18 ARHGEF40 ASPM ASRGL1 ATP8B4 AZU1 BAD BCL6 BMP6 BPHL BST2 CA12
CALB1 CALML3 CARD10 CASP2 CCNB1 CD14 CD1E CD302 CD99 CDC42SE1 CDCA4 CDK6 CDKN2A CENPE CEP55 CES2 CES3 CFD CHGB CLCA2 CLCA4 COL4A5 COL4A6 COXFA4L2 CPA3
CPS1 CRIP1 CRYBG1 CSTA CTSZ CUBN DAB2 DACH1 DIRAS3 DLK1 DLST DMXL2 EDN3 EFEMP1 EIF2S3 ELANE ELP1 ENPEP EPN2 EREG F13A1 FABP4 FABP5 FASTKD5 FBN2
FCGBP FERMT1 FGFBP1 FMO1 FOXL2 FPGS FSCN1 FYB1 GIPC2 GOLGA1 GRB14 GRK5 GRN GSTK1 HBB HMG20B HMGN3 HNRNPL HOMER3 HOPX HOXC10 HOXC6 IFI6 IGFBP4 IL11RA
INPP5E ISG15 KBTBD11 KCNJ15 KCNJ16 KCTD12 KHK KIAA0753 KIF13A KIF20A KLF4 KLF7 KLHDC8A KRT13 KRT6A LAMP3 LIPG LPCAT1 LPP LRP2 LRRC17 LTBP1 LY6D MAB21L1 MAB21L2
MAF MAGEA12 MAGEA3 MAGEA6 MALL MAOA MARCKS MARCKSL1 MATN2 MCOLN1 MFNG MFSD12 MGP MKNK2 MME MNS1 MPO MTCL1 MTUS1 MUC2 MYH11 NAV2 NBEAL2 NBPF10 NCF2
NDP NDRG1 NEK2 NES NINJ1 NOTCH2NLA NPIPB3 NQO2 NR2F1 NR2F2 NREP NRN1 OXA1L P3H2 PAN2 PBK PCSK5 PDCD4 PHF10 PLAGL1 PLSCR4 PNISR PNN PODXL PRAME
PRR11 PRTN3 PTGER4 PTHLH PVALB RAB25 RASGRP3 RBM34 RELB RGCC RGS13 RGS5 RHCG RNF125 RREB1 S100A11 SERPINB2 SERPINB6 SGK1 SHCBP1 SKP2 SLC12A1 SLC17A3 SLC22A4 SLC2A5
SLC47A1 SLC4A1 SLC6A8 SLC7A7 SLCO3A1 SNCAIP SNX1 SORL1 SPINK5 SPRR1A SPRR1B SPRR2B SREBF1 SRSF6 SSR3 STAR TAGLN TBC1D4 TBX3 TFF3 TFRC THBD TIE1 TKTL1 TLR4
TMEM176A TMEM176B TNFSF10 TP53I3 TP63 TRIM14 TRPM3 TTK TUBB4B TXN UBE3B UBXN7 UMOD ZDHHC11 ZNF160 ZNF611 ZNF652 ZNF665 ZNF721

Down-regulated or lower (245):
CFB, IRS2, TM4SF4, CA11, TNFRSF11B, TNFRSF12A, TMEM158, HACD1, LOX, ATF3, ELF3, GALNT3, TSPAN31, AGT, SPINK1, F5, CXCL10, CHI3L1, CCL20, CLDN3, RGS1, PENK, ATIC, FXYD3, CD300A,
MEF2A, IKZF1, SLC25A15, AKR1C1, PRG2, APOH, APOC2, ANKRD10, GUCY1B1, FHL1, SOX9, ANXA4, BLNK, TGFBI, CCK, AMBP, MRPS16, GDF15, PSAT1, UCHL1, IFRD2, GSTO1, MMP9, PTGIS, PTGER3,
A2M, AKR1B1, TRIB2, FGF13, PCP4, SOD2, CRISP3, GRIA2, AKR1B10, MAGED1, FEZ1, SORBS1, TF, DPYSL2, ETNK1, YWHAH, SRC, SORT1, APOA2, LTF, PJA1, FMO5, PCSK1N, SCRG1, CLDN4,
SST, SLC6A14, DNAJA3, GLDC, PPP1R3C, GPX2, CES1, CPB2, HIGD1A, ENOPH1, KLK5, TMC5, UBL3, NME4, DIMT1, ENC1, JMJD6, ATP5PD, NPTX2, PSMA2, PRKCB, NQO1, CP, ST6GAL1, CD38,
C3, SCUBE2, EGR3, KCNS3, PRUNE2, KLK6, BTG3, TSC22D1, CHRDL1, COL2A1, PGC, GNAS, AZGP1, VDAC1, LRRC15, CALML5, DDIT3, PDZK1IP1, MAP1LC3B, FGG, SCG5, LCN2, KRT23, NEDD4, SORBS3,
GSPT2, ID4, MUC5AC, CCNG1, AKR1C3, ACTN1, BEX4, TPST2, FGB, C1R, SLC39A14, C1S, SLC38A1, ADH1B, XBP1, COL6A2, CD200, ATP9A, DEPTOR, FKBP1B, TIMP3, RBP4, SLAMF7, CXCL8, HDAC9,
HP, COL11A1, QPCT, ATP6V1D, SLC22A17, LRIF1, TEX30, GPM6B, ORM1, CRYM, RGS4, ARPP19, UGT2B15, ARPP21, PDP1, NINJ2, AHSG, RAB3B, HSD17B6, P4HA1, RAP2A, RPS27L, NPY, DUSP5, MMP7,
ALB, INTS6, SLPI, PPP1R1A, APOD, STK24, CTSK, TRIB1, MXRA7, RGS2, SERPINF1, SPRY1, MSMB, RIPOR2, UGCG, HERPUD1, CORO1C, SLC16A7, S100P, CHI3L2, TM4SF1, MMD, CDO1, TEX10, GPRC5C,
COMP, UQCRQ, ARHGAP12, TMEM123, DDIT4, AKR1C2, RCAN2, TSPAN8, FGA, SERPINA3, RARRES2, ENPP1, PROM1, KLF2, PERP, SERPINE2, RHOB, MFAP5, SPON1, CPE, HOMER1, COXFA4, CYP1B1, SLCO4A1, GPRC5B,
SKI, GPX3, DCN, PSCA, ITIH2, ANXA10, STK26, GEM, LYPD1, EPCAM, DUSP3, GLRX2, LIF, CNN3, FAM162A, ALDH2, APOB, CAPZA2, TXNDC9, BEX1

Gene list: Bromfenac
